MCF7 XAV-939 10NM 24H
Homo sapiens, Enrichr library Sciplex Drug Perturbation Signatures 2025

Set type: genes differentially expressed after treatment with a drug or compound
Resource: https://jaspar.elixir.no/

Up-regulated or higher (498):
AATF, ABHD18, ACBD6, ADAM15, ADCY8, ADCY9, ADGRL1, AFAP1, AFF1, AGR2, AMZ1, ANGEL1, ANK3, ANKS1B, ANP32B, AP1M2, APTX, ARHGAP5, ARID4B, ARL15, ARRDC1, ASXL2, ATAD2, ATG12, ATP11C,
ATP1A4, ATP2B1, ATP5F1E, ATP5MC1, ATP5MC2, ATXN1, ATXN7, AURKA, BAZ1B, BCAP31, BCAS3, BCKDHB, BCLAF1, BLTP1, BMPR1A, BMPR2, BRAF, BRCA2, BRI3BP, BRIP1, BSG, BTBD7, BTBD9, CA2, CACNA1D,
CACUL1, CADM1, CALCR, CALR, CC2D1A, CCDC57, CCNB1, CCNK, CCT4, CD151, CD24, CD320, CDH18, CDK5RAP2, CELF1, CEMIP2, CENPE, CEP83, CHCHD6, CHURC1, CLASP2, CLDN4, CLNS1A, CMSS1, COA1,
COMMD10, COP1, COX5A, COX6A1, COX7A2, COX8A, CPNE3, CPT1A, CRK, CTSD, CUTA, CUTC, CYP1B1, DDRGK1, DDX10, DDX5, DDX54, DDX56, DHCR24, DHFR, DHTKD1, DHX32, DHX9, DIAPH1, DIP2B,
DIP2C, DIS3L2, DNASE1L1, DNM2, DNMBP, DNPEP, DPP3, DPP8, DPP9, DYM, EEF1A1, EEF2, EEIG1, EFTUD2, EHMT1, EIF2AK1, EIF2S3, EIF5AL1, EIF6, ELAPOR1, EMP2, ENO1, ENOX2, ENTPD2, EPB41L1,
EPG5, ERC2, ERGIC3, EXD3, EXOC7, EXT1, EZH2, FAM13B, FAM168A, FANCA, FANCL, FCHSD2, FDPS, FIGN, FLNA, FNDC10, FNDC3A, FNDC3B, FREM2, FTH1, GAB2, GABPB1, GAPDH, GART, GIPC1,
GNB5, GPRC5A, GREB1, GSE1, GTF3C1, GXYLT1, H1-10, H2AJ, H3-3B, H6PD, HBS1L, HCFC1, HDGF, HEATR6, HELB, HERC4, HNRNPAB, HNRNPU, HOOK2, HS3ST3A1, HSP90AA1, HSPD1, ICA1, IDE, IFITM3,
IFT43, IGFBP5, IMMP2L, INSR, INTS1, ITPK1, JADE2, JARID2, JUP, KDELR1, KDM4B, KIAA1958, KIF13B, KIF14, KPNA4, KRT13, KRT18, LARP4B, LARS2, LIN54, LMNB1, LOC112694756, LRBA, LRCH3, LRIF1,
LRPAP1, LSG1, LY6E, MACF1, MACROD2, MAL2, MAN1A2, MAPK14, MAST4, MAVS, MAZ, MBOAT7, MBTPS1, MCM7, MCM9, MCU, MED13, MED27, MED29, MELK, METTL15, MFSD12, MIB1, MICAL3, MICU2,
MOGS, MPRIP, MREG, MRPL13, MRPS27, MRPS34, MSH2, MTHFD1, MYB, MYO16, MZT2A, NAA25, NAA38, NALF1, NCAPG2, NCKAP5, NCLN, NCOA6, NCOR1, NDUFAF6, NELFA, NEMP1, NF2, NFE2L1, NHSL1,
NMRAL1, NOC2L, NOS1AP, NPR2, NRIP1, NUCB1, NUCKS1, NUDCD1, NUP107, NUP62, NVL, OSBP2, OSBPL1A, OSBPL2, PABPC1, PALS1, PARD3, PARK7, PCYOX1, PDAP1, PDIA4, PDPK1, PDSS2, PHACTR2, PHF20,
PHTF2, PI4KB, PIGU, PIK3R1, PITPNC1, PKIB, PKN2, PLCB4, PLEKHA6, PLEKHA7, PMEPA1, PNKD, POFUT1, POLA2, POLK, POLR1A, POTEF, POU2F1, PPDPF, PPIB, PPP1R21, PPP2R1A, PPP2R5C, PPP6R3, PREPL,
PREX1, PRKCH, PRKCSH, PRMT5, PRMT9, PRPF8, PRRC2B, PRRC2C, PSMD5, PTK2, PTMA, PTPN1, PTPN11, PUF60, PUM2, PURA, PUS7, PXMP2, R3HDM1, RAB11FIP3, RAB35, RAB3GAP2, RAB7A, RABGAP1L, RACK1,
RAD51B, RAP1A, RBM47, RBPJ, RC3H2, RCC1, RCC1L, REEP5, RERE, RET, RFX1, RGS17, RMND5B, RNASE1, RNF150, ROCK1, RORA, RPL11, RPL12, RPL13A, RPL14, RPL15, RPL18, RPL23A, RPL27A,
RPL28, RPL29, RPL32, RPL34, RPL35, RPL37, RPL37A, RPL4, RPL5, RPL7A, RPL8, RPL9, RPLP2, RPN2, RPRD2, RPS14, RPS15, RPS16, RPS2, RPS21, RPS3, RPS4X, RPS8, RPS9, RRBP1,
RSU1, RTF1, RTF2, RTN4, RYBP, SAE1, SAMD12, SAMD8, SAP30BP, SCAF11, SCAMP2, SCARB1, SCD, SEC63, SEPTIN9, SERBP1, SERF2, SERINC1, SERINC3, SFXN1, SGCG, SGSM2, SH3D19, SIPA1L1, SIPA1L3,
SKA2, SLC12A2, SLC1A5, SLC24A3, SLC25A24, SLC39A6, SLC39A9, SLC9A7, SMIM14, SMYD3, SNTB2, SNX29, SNX4, SPATS2, SREK1, SS18, SSH2, SSR1, SSR2, SSRP1, SSU72, ST8SIA4, STMN1, STRN3, SULF2,
SVIL, SYNE2, TANC1, TAPBP, TASP1, TATDN1, TDP1, TET3, TFF1, TFF3, TLK1, TMBIM6, TMED8, TMED9, TMEM150C, TMEM181, TMEM205, TMEM59, TMPRSS4, TOB1, TP53, TPD52L1, TPI1, TRAF3, TRAPPC9,
TRIO, TSC22D1, TTC27, TTC28, TTC39C, TUBA1C, TUBB, TUBB4B, UBB, UBE2B, UBE2E1, UBE2I, UBE3D, UBN2, UPF2, UTRN, VAMP8, VAPB, VAV3, VGLL4, VPS13D, VPS51, VPS53, VSIG10, WDPCP,
WDR43, WDR83OS, WIPF1, WNK1, WNT7B, WWP2, XBP1, XIAP, XPC, XPO4, XRCC5, ZC3H7A, ZDHHC9, ZFAND3, ZFP36L2, ZKSCAN1, ZMYM5, ZMYND8, ZNF407, ZNF623, ZNF804B, ZSWIM5, ZSWIM6

Down-regulated or lower (500):
SAFB2, PAPOLA, AMBRA1, WEE1, RASA2, NAA50, NUFIP2, RPS27A, CRY2, FAM174B, NPNT, IGF1R, CHFR, ARID2, CCDC14, GFOD2, ELOF1, YWHAB, BCAS4, CAPZA1, PPP2R3C, USP33, BOD1L1, STARD13, JUN,
ZNF638, KMT2C, SORT1, ARID1B, RIGI, SRSF10, SAP130, KANK2, STRBP, LITAF, ZNF592, MASTL, CMYA5, TBL1XR1, TOR1AIP2, HDGFL3, ARHGAP12, ZFP90, CBX5, PDZRN3, AP2S1, CCSER1, HS6ST1, ABCA12, SCYL1,
PTOV1, RAB2A, BAG1, LARP4, CUX1, HMGCS1, EVL, RPL10A, CREB3L2, PAIP2, ACYP2, LPP, TCF25, TRPS1, RAD9A, PRPF38B, RPS6, CLOCK, TRIM24, MBTD1, TRAP1, TMEM164, LAMP2, QTMAN, NFAT5,
SETD5, MYH9, FZR1, BAZ2A, SLC25A1, MYH14, SLK, HS6ST3, ARPC3, DRC8, KMT5B, CDK17, NT5C3A, TMEM178B, CNKSR3, YLPM1, PRKAR2A, NPC1, ZNF431, MSL1, CLTA, FRYL, KIF13A, ATOSA, MALRD1,
RB1CC1, WDR11, MIDEAS, PPM1D, SYNPO2, GNAS, HIF1A, SFPQ, INTS8, VMP1, USP32, GTF2IRD1, WASHC5, TSC22D2, SRPK2, HNRNPA2B1, DDX3X, ZCCHC7, RAB22A, MAPKAPK2, PRSS23, PPP1R13B, ACTN4, EFCAB14, FUT8,
SERINC5, SPIRE1, RPS29, USP9X, SDK1, UBC, TBC1D9, FAM120B, FAM199X, CD59, EIF4G2, RAB11FIP1, SLC35D2, CINP, SYTL2, MARCHF7, PIP4K2A, YY1, XRN1, WDR45, SUPT20H, NFIB, GPATCH2, MAPK6, PDCD4,
AKAP10, VDAC1, IST1, MCM3AP, CORO1B, MAGI3, RREB1, MMS22L, DTNA, TRA2A, MAP3K2, RBM15, LNPK, FRAS1, TASOR2, SFXN2, RPS5, SNX2, ALMS1, EIF3B, TRIM37, ARHGEF12, PNPT1, PLEC, MARF1,
ATG2B, MBOAT1, INO80D, SLC25A25, NEDD9, HLCS, PTEN, CSNK2A2, NRG3, ENSA, GPHRA, GNB1, DIAPH2, MACC1, IRF2BPL, DDX17, DENND6A, SQSTM1, STAT3, CCNI, DCAF7, RCOR1, SLC38A1, B4GALT1, SAMD4B,
GSPT1, ZFYVE28, PTPRG, EIF4A1, ZMYM2, LIN52, KDM3A, SPTAN1, ZNF718, CSDE1, AAK1, ELOVL6, ZC3H8, IFI6, MYO1D, SLC37A3, PEAK1, SH3BGRL, STK38, EPB41L5, PPP1R7, HIVEP1, DDX27, RGS6, WARS1,
AFF4, AGAP1, GNAQ, CCDC66, CEBPZOS, SLC35H1, RTN3, DNAJC11, CHD8, TENM3, PRXL2A, ARHGAP35, ARFGEF2, UBE2H, PPCDC, TFRC, SAMD4A, SEC11A, DHX15, MBD5, DPYD, ERBB4, MLEC, SPAG9, KDM5B,
WDR20, BAZ2B, DDX42, CDKAL1, ASCC3, SENP6, LMNA, STAT6, NRDC, XPO5, ALCAM, ARHGAP21, AOPEP, ACSL3, SMURF1, IDH2, MORF4L2, APOD, RSF1, CNOT2, USP14, TRUB2, NIPBL, SRP72, TMTC2,
CDK19, NHS, HIPK3, ALG13, ESR1, ATP6V1A, CCDC47, NAALADL2, RABEP2, SP3, SPPL2A, ISG15, PPP1R12A, GPATCH2L, SRGAP1, TPM4, NEK7, CARMIL1, KRT80, TBC1D8, AMMECR1, MLLT3, PARP1, DSPP, GRB2,
NCOA3, CBFB, ZNF398, KLHDC10, SRPK1, CCND1, EIF2S1, ERBIN, TNPO2, SETDB1, ACACA, KPNA2, ERO1A, TANK, NXN, SYNGR2, VPS13A, PDXK, RXRA, MAP4, MYOF, RPS24, VPS41, GOLGB1, GLB1,
IFNAR1, STYXL1, EPS15, EMCN, ENAH, RALGPS2, POLR1D, H2BC5, STK17B, RUFY1, TADA3, ORAI2, MAP3K5, PCBP3, U2SURP, AP2M1, SLC25A36, NRCAM, ESCO1, DSTN, PICALM, TMEM223, MYO9B, UGDH, MAP3K3,
CDK13, SEL1L, KAT6A, CAND1, TLE1, PRPF40B, RBM28, SNRNP200, SPDEF, TLK2, IQGAP1, UBAP2, CNNM4, KCNMA1, RPS28, RALGAPA1, DHX36, DIDO1, PACS1, GPR137, CPEB2, SCUBE2, OGA, CAMSAP2, FOXP1,
PIP5K1A, MRTFA, BAZ1A, RNASE3, GPC6, MPHOSPH9, MYO9A, USP53, USP25, KPNA6, ITGB1, SLC35F5, REL, HOMER2, GPBP1, CNOT4, BCAS1, KCNK1, PAWR, ATP8B1, ASAP1, ODR4, TMEM184A, TCF20, DCTN2,
CHAF1A, DLG5, FGD4, PSMB7, USP34, CBFA2T3, ESYT2, SPAG1, ZBTB35, GNA12, RPS6KB1, ZNF429, NCKAP1, PRPF3, TMEM65, PAFAH1B1, CTNNA3, PLXDC2, PHF3, CTNND2, N4BP2L2, GPR107, SREBF2, CPEB3, YWHAZ,
TTC39B, AK1, BBX, KIF1B, ANKS1A, FBXL18, HIPK1, ARPC2, NUDT5, NF1, NAP1L1, RBM39, EPS8, PTPRK, THADA, GRHL2, RAB1A, GFRA1, GPATCH8, GGA2, DNAJA1, SP100, MBNL1, BASP1, AHCYL2,
TESK2, PCED1B, TOM1L2, TMEM63A, PIKFYVE, GOLPH3L, WAC, ZNRF1, MCM4, NFATC2IP, TRAFD1, JMJD1C, RBMS1, CHD9, PHF21A, CPA6, STAU2, PITPNA, TANC2, SYNGAP1, ERMP1, MPP7, WDR26, LARP1, RMND1,
RDX, ABI1, NBEAL1, CSTPP1, PHC3, INVS, MDM2, SLC44A2, PPP4R3B, DCPH1, ZBTB7A, ATP2B4, WDR73, SFTPA2, S100A10, RNF10, TMCC1, NECTIN2, THSD4, SPTSSB, PARD6B, TARS2, GATAD2B, CDC37, KIAA0232
